Organism: Homo sapiens
Source: Enrichr library LINCS L1000 Chem Pert
Set type: genes differentially expressed after treatment with a drug or compound
Resource: https://clue.io/

Up-regulated or higher (47):
- BCL6 (BCL6 transcription repressor)
- EDA2R (ectodysplasin A2 receptor)
- MBNL1 (muscleblind like splicing regulator 1)
- CLASP2 (cytoplasmic linker associated protein 2)
- PTK2B (protein tyrosine kinase 2 beta)
- ASPN (asporin)
- CHIC2 (cysteine rich hydrophobic domain 2)
- NPM1 (nucleophosmin 1)
- SLC3A2 (solute carrier family 3 member 2)
- CBLL1 (Cbl proto-oncogene like 1)
- MYCBP2 (MYC binding protein 2)
- RNF34 (ring finger protein 34)
- CAPN10 (calpain 10)
- MSX1 (msh homeobox 1)
- IL16 (interleukin 16)
- ELP4 (elongator acetyltransferase complex subunit 4)
- NT5DC2 (5'-nucleotidase domain containing 2)
- SSTR3 (somatostatin receptor 3)
- ZSCAN32 (zinc finger and SCAN domain containing 32)
- POLD4 (DNA polymerase delta 4, accessory subunit)
- C2orf68 (chromosome 2 open reading frame 68)
- APEH (acylaminoacyl-peptide hydrolase)
- RGS5 (regulator of G protein signaling 5)
- AASS (aminoadipate-semialdehyde synthase)
- MLNR (motilin receptor)
- NPHS2 (NPHS2 stomatin family member, podocin)
- ITGA5 (integrin subunit alpha 5)
- ITPR2 (inositol 1,4,5-trisphosphate receptor type 2)
- RPL18 (ribosomal protein L18)
- OAT (ornithine aminotransferase)
- TLCD3A (TLC domain containing 3A)
- SEC61A2 (SEC61 translocon subunit alpha 2)
- CERS4 (ceramide synthase 4)
- SYK (spleen associated tyrosine kinase)
- FRS2 (fibroblast growth factor receptor substrate 2)
- GNG5 (G protein subunit gamma 5)
- HDC (histidine decarboxylase)
- PLXDC1 (plexin domain containing 1)
- AOX1 (aldehyde oxidase 1)
- PKP3 (plakophilin 3)
- ADCY3 (adenylate cyclase 3)
- COLGALT2 (collagen beta(1-O)galactosyltransferase 2)
- KAZALD1 (Kazal type serine peptidase inhibitor domain 1)
- ADRA1A (adrenoceptor alpha 1A)
- DUSP3 (dual specificity phosphatase 3)
- PLXNA1 (plexin A1)
- KLHL9 (kelch like family member 9)

Down-regulated or lower (33):
AKTIP ALG6 ALX3 ARHGAP15 ARHGAP19 ASAP3 AURKA BLMH CA5BP1 CASP10 CCNF CEP57 CEP85 COPZ2 FAM149B1 FAM153A FBXO11 H4C4 HLA-DMA HOMER2 IDH1 KCNN4 KDELR2 LINC01565 NREP
PDE4DIP PVR SH3BP5 SLC52A1 TIMM9 TMCC1 TRAPPC6A ZNF821

Set: CPC004 HCC515 6H-wortmannin-10.0
